Organism: Homo sapiens
Source: Enrichr library LINCS L1000 Chem Pert
Set type: genes differentially expressed after treatment with a drug or compound
Resource: https://clue.io/

Up-regulated or higher (4):
- GMNN (geminin DNA replication inhibitor)
- DPYSL4 (dihydropyrimidinase like 4)
- ADAMTS8 (ADAM metallopeptidase with thrombospondin type 1 motif 8)
- H2BC8 (H2B clustered histone 8)

Down-regulated or lower (3):
CASP3, CD33, OXCT1

Gene set: CPC014 VCAP 24H-gefitinib-10.0
